Organism: Homo sapiens
Source: Enrichr library LINCS L1000 Chem Pert
Set type: genes differentially expressed after treatment with a drug or compound
Resource: https://clue.io/

Up-regulated or higher (79):
AAK1 ABCA5 ABCA6 ACSBG1 ADH5 AGL ALDH18A1 AMZ2 ANKRD12 AP2S1 AP3S2 APEH AQP1 ARHGAP28 ARID3B ARTN ATXN10 BCL10 BICD2 BMP7 CAT CCDC15 CCDC22 CEP72 CHKB
CLDN7 CLN3 COL1A1 CRYGA CRYGB CRYGC CST8 DHRS12 DICER1 DNTTIP2 EIF4B EMC7 EP300 EPHA3 EPS8L1 ESR1 FKBP4 FMO2 GAPVD1 GAR1 GLRA3 HLA-F-AS1 IFT81 IGFBP1 INHBE
INVS IPO7 ITGB3 ITSN1 KIF5C MNAT1 MVB12B MYBL2 NIPSNAP1 NOTCH1 NRG1 NRP1 PHKB PNMA2 PTK2B PTPN12 RBFOX1 RNF34 RUSF1 SGF29 SMG7-AS1 STX1A TATDN2 TPI1 TRD
TRIM13 TSEN2 UBE2C WDR26

Down-regulated or lower (57):
AAGAB, ADAP1, ASCC3, BRD3OS, BTD, CALCRL, CAPN6, CCHCR1, CD164, CDC14B, CDC40, CENPC, CEP85, CETN3, COL9A3, CST6, CTDP1, CTDSP1, DAPK1, DCAF8, DLK2, DNAH3, DNMT1, EIF4EBP1, EML3,
ENPP1, FEN1, GPR153, HLA-DRA, IGF2BP2, INF2, IRX4, KCTD14, KLK13, KRT19P2, MCOLN1, MELK, NCR1, PIK3R3, PIN1P1, SFRP1, SRCAP, TBP, TLE6, TMEM230, TNFRSF11B, VARS1, ZNF274, ZNF783, ZNF787,
ZNF79, ZNF821, ZNF83, ZNHIT2, ZNHIT3, ZNHIT6, ZXDB

Set: CPC006 SKLU1 6H-imd 0354-10.0
